Organism: Homo sapiens
Source: Harmonizome dataset Tahoe Therapeutics Tahoe 100M Perturbation Atlas
Set type: drug perturbation
Association: gene-drug perturbation associations by differential expression of gene following drug perturbation
Measurement: gene expression by RNA-seq

Increased expression (100):
HDAC9, NTM, HSP90AB1, DST, UACA, TSC22D2, PDE4D, RPS12, TRIO, USP25, PARD3B, GLS2, ERBB4, JMJD1C, TRPS1, RALGAPA1, RERE, TJP1, FOXP2, HSP90AA1, SEMA3C, REV3L, BAZ1A, RB1CC1, ANK2,
MEF2A, NFIA, KMT2E, PHLPP1, HNRNPC, SIPA1L1, ZSWIM6, NPM1, PPFIBP1, HIVEP2, ARIH1, EFNA5, GOLGA4, CELF2, ZNF608, EXT1, EEF2, ABL2, ADGRL3, SOS1, AKAP9, EIF3A, COL5A2, SFPQ, OSBPL10,
VAPA, FIGN, PUM2, RBM25, SEMA3D, NFIB, YAP1, ELOF1, UTRN, RTTN, CDH19, BRD2, NFKBIA, DSCAM, PCDH18, SAMD4A, HYCC1, TEAD1, PALM2AKAP2, KMT2C, MT2A, RREB1, POLR2B, RAPGEF2, ASPH,
RYBP, SRPK2, ZFYVE16, BNC2, ITPR2, MBIP, TBL1XR1, SET, WAC, TPM3, EEF1G, RPL36, NCKAP1, PSMD14, TTC3, RPS2, OSBPL8, ARB2A, ZNF638, MARCHF7, INPP4B, IGF2BP2, ZZZ3, NUMB, EIF4A2

Decreased expression (100):
- HSPA5 (heat shock protein family A (Hsp70) member 5)
- GPC3 (glypican 3)
- COL3A1 (collagen type III alpha 1 chain)
- VIM (vimentin)
- COL1A2 (collagen type I alpha 2 chain)
- COL11A1 (collagen type XI alpha 1 chain)
- PTMA (prothymosin alpha)
- GNAS (GNAS complex locus)
- TOP2A (DNA topoisomerase II alpha)
- PGK1 (phosphoglycerate kinase 1)
- PEG10 (paternally expressed 10)
- NUCKS1 (nuclear casein kinase and cyclin dependent kinase substrate 1)
- RPS16 (ribosomal protein S16)
- KDM3A (lysine demethylase 3A)
- H1-0 (H1.0 linker histone)
- RPL35A (ribosomal protein L35a)
- RAD21 (RAD21 cohesin complex component)
- ACTG1 (actin gamma 1)
- MRPS30 (mitochondrial ribosomal protein S30)
- PCDH9 (protocadherin 9)
- KHDRBS1 (KH RNA binding domain containing, signal transduction associated 1)
- HSP90B1 (heat shock protein 90 beta family member 1)
- SCD (stearoyl-CoA desaturase)
- SNX6 (sorting nexin 6)
- CAVIN1 (caveolae associated protein 1)
- TENM3 (teneurin transmembrane protein 3)
- GNB1 (G protein subunit beta 1)
- CDH6 (cadherin 6)
- CALU (calumenin)
- BACH2 (BACH transcriptional regulator 2)
- MDK (midkine)
- ARL6IP1 (ARL6 interacting reticulophagy regulator 1)
- RPLP0 (ribosomal protein lateral stalk subunit P0)
- MARCKS (myristoylated alanine rich protein kinase C substrate)
- ISG15 (ISG15 ubiquitin like modifier)
- IRF2BP2 (interferon regulatory factor 2 binding protein 2)
- SPTSSA (serine palmitoyltransferase small subunit A)
- MYL12B (myosin light chain 12B)
- SOX2 (SRY-box transcription factor 2)
- EMP1 (epithelial membrane protein 1)
- CADM2 (cell adhesion molecule 2)
- ZNF385D (zinc finger protein 385D)
- SAMD11 (sterile alpha motif domain containing 11)
- RAI1 (retinoic acid induced 1)
- GSE1 (Gse1 coiled-coil protein)
- SFTPA2 (surfactant protein A2)
- ADNP (activity dependent neuroprotector homeobox)
- YWHAB (tyrosine 3-monooxygenase/tryptophan 5-monooxygenase activation protein beta)
- MED12L (mediator complex subunit 12L)
- RPS8 (ribosomal protein S8)
- LOC112694756 (uncharaterized LOC112694756)
- ITGAV (integrin subunit alpha V)
- STRN3 (striatin 3)
- UPP1 (uridine phosphorylase 1)
- COLGALT2 (collagen beta(1-O)galactosyltransferase 2)
- HSPB1 (heat shock protein family B (small) member 1)
- CAMTA1 (calmodulin binding transcription activator 1)
- HMCN1 (hemicentin 1)
- PCDH7 (protocadherin 7)
- KLHL5 (kelch like family member 5)
- TPT1 (tumor protein, translationally-controlled 1)
- ADGRL2 (adhesion G protein-coupled receptor L2)
- P4HA1 (prolyl 4-hydroxylase subunit alpha 1)
- ST13 (ST13 Hsp70 interacting protein)
- KIF4A (kinesin family member 4A)
- FST (follistatin)
- CTNNA2 (catenin alpha 2)
- PRPF6 (pre-mRNA processing factor 6)
- SSR3 (signal sequence receptor subunit 3)
- ARHGEF4 (Rho guanine nucleotide exchange factor 4)
- PJA2 (praja ring finger ubiquitin ligase 2)
- MKI67 (marker of proliferation Ki-67)
- RPN2 (ribophorin II)
- ENO1 (enolase 1)
- S100A10 (S100 calcium binding protein A10)
- SQSTM1 (sequestosome 1)
- MAP4 (microtubule associated protein 4)
- FKBP10 (FKBP prolyl isomerase 10)
- CENPF (centromere protein F)
- AHNAK (AHNAK nucleoprotein)
- PSMA7 (proteasome 20S subunit alpha 7)
- GABARAP (GABA type A receptor-associated protein)
- SIPA1L3 (signal induced proliferation associated 1 like 3)
- RAB1A (RAB1A, member RAS oncogene family)
- CDH4 (cadherin 4)
- BRMS1L (BRMS1 like transcriptional repressor)
- CTNNA3 (catenin alpha 3)
- RSL1D1 (ribosomal L1 domain containing 1)
- SMYD3 (SET and MYND domain containing 3)
- CNRIP1 (cannabinoid receptor interacting protein 1)
- SPAG9 (sperm associated antigen 9)
- ACTR2 (actin related protein 2)
- RAB2A (RAB2A, member RAS oncogene family)
- TCEA1 (transcription elongation factor A1)
- EIF1 (eukaryotic translation initiation factor 1)
- APOE (apolipoprotein E)
- PRKRIP1 (PRKR interacting protein 1)
- SLC30A8 (solute carrier family 30 member 8)
- MYL12A (myosin light chain 12A)
- ARF1 (ARF GTPase 1)

Set: Clotrimazole_NCI-H661
Clotrimazole perturbation in NCI-H661 cell line (Tahoe Therapeutics)
